Organism: Homo sapiens
Source: BioGRID ORCS
Library: Human CRISPR Library v.1.1 (CRISPRn, knockout, Cas9)
Format: Pool, negative selection
Genes scored: 17995
Analysis: BAGEL
Hit criterion: Score.1 (Bayes Factor) > 0.0
Study: Behan FM (2019), PMID 30971826

Hits (1332):
RPL21, ESPL1, RPL26, RPSA, POLR3F, CCT6A, KIN, MED6, NAA50, RPL23, USP39, PGD, CDC7, PRELID3B, NUTF2, RUVBL2, HNRNPK, PPP2CA, MYC, POLR3A, SBDS, PSMA7, IGBP1, SEC61A1, RPL30,
ATP6V1A, RPA3, SLU7, RPL18A, RPL24, RPL17, RPL15, RPL12, RPL11, RPAP1, RPA1, RGPD6, RBM39, RAN, RAD51, PUF60, PSMB6, PSMB4, PSMB3, PSMA6, PSMA3, PSMA2, PRPF38A, PRPF19, POLR2L,
POLR2K, POLR2F, POLR2B, POLR2A, POLD1, PLK1, PHF5A, PCNA, ORC6, NPIPA5, SNU13, NARS1, NAPA, MED4, MED11, MAT2A, LSM5, LSM3, LSM2, LCE1E, KIF23, KIF11, INTS6, HMGCS1, H2BC15,
H2BC9, H2BC7, GTF2E2, GTF2B, GSPT1, GINS1, FAM86B1, EIF1AX, DTL, DHDDS, CTDP1, CRNKL1, COPB2, CHMP7, CHMP2A, CDK1, CDC27, CCT3, CARS1, BCL2L2-PABPN1, AURKB, ATP6V0D1, ATP6V0C, ABCE1, XAB2,
WEE1, VPS25, UPF2, UBL5, UBE2I, UBA52, TSG101, TICRR, THOC2, SPC25, SPC24, SNRPG, SNRPF, SNRPE, SNRPD3, SNRPA1, SMG6, SF3B5, SF3B4, SF3B3, SF3B6, SF1, SARS1, RRM1, RPS8,
RPS7, RPS4X, RPS28, RPS23, RPS21, RPS20, RPS18, RPS14, RPS12, RPL5, RPL37A, RPL34, RPL32, RPL31, RPL3, VCP, PRELID1, RPL8, RPL27A, MED30, POLR2D, CDC16, PAFAH1B1, PFDN6, RPS15,
RANGAP1, RPS19, SRP54, PSMD6, YRDC, VARS1, FAU, SMU1, POLR3B, ACTR10, PKMYT1, RRN3, POLR2C, DBF4, RPS11, SNUPN, CDT1, TRAPPC3, CSE1L, MED20, MCM7, BIRC5, TCP1, EIF4E, PRPF31,
RPS27A, DARS1, POLR2G, SS18L2, EEF2, ANAPC10, CIAO3, COPB1, NAA38, DBR1, SNRNP200, EIF3F, SNRPB2, YARS1, PSMC4, RPL10A, WDR33, XRCC6, INTS9, LSM7, ELL, CKAP5, KAT8, DYNC1I2, YJU2,
RPL13, RBMX, PPWD1, GINS2, VPS28, UFD1, SNRPB, RPL7A, INTS11, SMC4, PPIL4, OGT, POLR2H, ECD, RAB10, SART3, SRSF3, BRF2, NUP155, NUS1, NCBP1, PDPK1, ERH, PRAMEF6, HINFP,
RPL7, SNRNP25, CCT8, EIF1, IARS1, RPA2, SRSF7, RPS5, ISCU, WDR70, UXT, EIF3B, KRAS, PSMD13, RPL19, GINS4, AARS1, CLP1, LEMD2, RPL36, PMPCA, MCM5, PRIM1, BCL2L1, RPS16,
RACGAP1, NKAP, MPHOSPH10, TOP3A, HNRNPL, UPF1, UBTF, HSPA9, EIF2B2, PLK4, COPS5, RPS3, AQR, PSMD11, PLRG1, CPSF3, DHX8, DYNLRB1, CDK9, TOP2A, MED28, SRSF1, TONSL, TFIP11, DDB1,
POLR1F, BUD31, NCBP2, CCNK, SNW1, TBC1D3F, PHB1, DNMT1, RPS15A, SF3A3, EIF4A3, TRAPPC1, SNRPD1, WDR46, SPDL1, MED22, PRPF38B, EIF2S3, PSMA5, BCAS2, PHB2, MAD2L1, U2AF1, NDUFC2-KCTD14, EIF3D,
SNAPC4, INCENP, MED27, GRB2, DHX9, EIF3A, PSMC3, ARL2, COPE, SEC13, LSM4, PSMD12, GTPBP4, EPRS1, ALG11, USPL1, ACTL6A, SUPT5H, PSMC6, TRAPPC2, EIF2B3, H2BC3, MED31, NOP56, CDC23,
SNRPD2, TMED10, BUD23, SENP6, PRPF8, COPA, PHAX, SSU72, SACM1L, PSMA4, PMF1, SNAPC1, ANAPC1, SDE2, ANKLE2, POLR2E, DHX37, KARS1, CDC20, EFTUD2, DDX56, PRPF4, CDC5L, SLC4A7, DHFR,
RBX1, VMP1, DDX20, CHEK1, NUP133, NEDD1, THOC5, NSF, IMP3, SUPT16H, TANGO6, SRP19, TRMT112, GPN2, NMD3, NRF1, CPSF2, TUBGCP3, BUB3, SMG5, WDHD1, TUT1, EIF3I, NPLOC4, CDC45,
DONSON, UTP11, MED14, SFPQ, H2AC14, PDCD7, TOPBP1, DDX3X, CTCF, HCFC1, YAP1, ATP2A2, EIF2B5, SAP30BP, ZBTB11, PPP1R11, NSA2, MCM2, GPN1, SRSF11, GOSR2, ATP6V1B2, EIF2B4, COPZ1, TXNL4B,
MTBP, CDC123, SEM1, AKIRIN2, MED18, QARS1, PSMB2, NUP88, NOP16, PPIAL4G, TRAPPC8, NPAT, CCT4, MCM3AP, DENR, STX18, RRP9, COPS2, TSR2, MED9, TUBGCP2, RPF2, TTC1, BANF1, PSMB5,
THOC1, SOD1, SKP1, TRAPPC5, THOC7, SUPT6H, DIMT1, ECT2, NIFK, GGTLC2, RAMAC, RTF2, NSL1, MCM6, EIF3G, CDK7, RBM14, PSMB1, PSMD3, EIF2S1, PMF1-BGLAP, RPS2, POLR3K, COPG1, PPP4C,
PPAN, RPL14, DYNC1H1, MED21, CHAF1A, RPS13, RPL18, LTO1, GMPS, ATP6V1E1, TARS1, RPLP1, INTS3, ARIH1, SNRNP35, DHX15, CHAF1B, GTF3A, PES1, GNL3, DTYMK, MTREX, NRBP1, RIOK1, NUBP1,
ERVW-1, ABCB7, MARS1, POLR2I, TXNL4A, RPS9, PSMD14, NUDT21, CDC73, ALDOA, AHCTF1, SEH1L, RBM17, ICE1, CHMP6, POLR1C, NEDD8, MFAP1, SF3A1, BRIX1, DDX54, HNRNPC, TNPO3, NCAPG, POLA2,
SNRNP27, MAK16, ZBTB35, TAF1, CCT2, GRPEL1, BYSL, RRM2, CDC26, DDX47, CCT7, BRF1, ZCCHC9, YBX1, SF3B2, PNN, SKA1, RBM25, POMP, NUF2, CRKL, FBXO5, LARS1, GGPS1, PSMD1,
DUT, LONP1, DDX11, RBBP5, DHX16, GTF2F1, SUPT4H1, WDR43, PSMB7, U2AF2, SLC7A6OS, SF3A2, WDR77, SRCAP, SNAPC2, MMS22L, RNPC3, COPS6, SCFD1, INTS7, CRCP, KPNB1, DDX5, INTS4, PFDN2,
EIF4A1, TIMELESS, U2SURP, SMC2, SNF8, XRCC5, INTS2, ALG1L1P, AFG3L2, TRNT1, NDC80, RSL1D1, METTL14, CNOT3, RPLP0, H2BC4, TUBB, ATP6V1G1, TSR1, YEATS4, CENPC, KANSL2, CHERP, RPAIN, MEPCE,
CCNH, RIOK2, SSX4, ZNF207, RACK1, SAP18, GMNN, CENPW, MED16, HAUS1, URI1, SDAD1, ZMAT5, DCTN3, SYMPK, GTF2H1, GBF1, ARGLU1, NVL, HEATR1, RFC4, EXOSC4, LUC7L3, YKT6, RABGGTB,
NUP214, SMC1A, RPL13A, RUVBL1, SNRNP70, RNF113A, TUBA1C, WARS1, HTATSF1, RPL7L1, ATP6V1H, TUBGCP6, TPR, EIF2S2, NFS1, GTF2A2, TTK, TLK2, NDE1, EFL1, EXOSC2, ORC1, TGS1, RPL27, UBB,
PGAM4, DHX38, DDX59, SMG1, FAM32A, NAT10, GINS3, EXOSC3, PCBP2, RNGTT, RPL23A, ANAPC5, KRTAP5-10, CDK12, LTV1, H2AC16, PTPN23, RPAP2, CHCHD4, NAA15, MRPS21, PPP1CB, GTF2F2, KCMF1, RBBP8,
H2BC11, PABPN1, UBAP1, ZWINT, BUB1B, POLR1B, SRSF2, SGO1, 729574, ETF1, PRPF40A, RPL35A, RPF1, DNM1L, EXOSC9, SSRP1, PPP1R8, POLR1A, GARS1, DNTTIP2, CDK11A, CCT5, CLSPN, SRRT, CENATAC,
PRMT1, COX7B, DMAP1, USP5, RAE1, UBE2M, MCRS1, HMGCR, POLD3, DAD1, RNF4, CDC37, ZC3H13, TTC27, GTF2H2C, IFITM3, CAB39, PPP1R10, PRMT5, CDCA8, ZNG1C, POLA1, H3C13, EXOSC6, RPP38,
MAX, RHOQ, RPS6, WDR12, DDX18, SASS6, CDC40, GEMIN5, ELOC, ATL2, RPS10, PDRG1, ARCN1, TMEM258, FAM133B, PSMA1, POLE2, DSN1, ZNF830, GEMIN6, RRP7A, ZC3H8, RPL38, TRIM49D1, ANAPC2,
PPP1R7, DDOST, ZNF407, UTP15, VDAC1, YAE1, GMPPB, TARDBP, EIF3C, GTF2E1, ZNHIT2, RBMXL1, RRP12, DCTN2, GNL2, PRPF18, TPX2, EXOSC7, SIN3A, EIF5, RPLP2, FARSA, NAMPT, CSTF3, PPIL2,
DDX41, PSMD7, LSM11, TAF6, NIP7, LSG1, ANAPC4, CCDC174, EIF3CL, PWP2, RRS1, MIS12, PRC1, FAM25A, RAC1, GABPA, NCAPH2, GPS1, CENPM, SMNDC1, ATXN10, HAUS3, PPP1R12A, POLD2, SEC61G,
RPL6, NUCLEOLIN, IK, RINT1, PSMC1, GPKOW, ELOB, NUP205, SNAPC3, INO80, CENPK, TPT1, ATRIP, RAD21, THOC3, SPOUT1, ATP1A1, ERCC3, SNRPC, UTP18, NUFIP1, ZNG1A, MED12, ARPC3, KRTAP5-11,
ADAR, USP18, DHFR2, NASP, ATP6V1D, NUP98, NUP160, HSP90B1, KNL1, H2AC15, TIMM9, UTP20, IPO7, ATP5MG, WNK1, KRTAP5-6, RTEL1, PAM16, POLR3C, POLR3H, PRCC, UTP25, DCTN6, CIAPIN1, UTP6,
TOP1, GAK, RABGGTA, RBBP6, RPL35, WBP11, MVK, FSAF1, CCDC12, EIF3E, TUBGCP4, TXN, NOL10, WDR82, PRDX3, RRP15, SRBD1, WDR3, DNAAF10, METTL16, CWC22, DDX49, MED10, ZNHIT6, SKA3,
POTEM, EEF1G, RFC5, PHGR1, RSL24D1, TRAPPC11, UBA1, DEFB114, LSM6, VCY, SKAP2, RHEB, NOL7, ISY1-RAB43, VCX2, AK6, POP5, MAD2L2, HAUS4, GNL3L, RFC3, KANSL3, DNAJC8, TRRAP, NOL6,
PTPN11, PRPF6, RNF20, MCM3, RCL1, TOE1, ADH5, PCID2, GEMIN8, CFAP298, RMP64, INTS5, BRD4, PTMS, POLR3E, MRPL34, GTF2H2, FTH1, YPEL5, PDCD11, HDAC3, HGS, PSMC2, SMC3, LAS1L,
CDC6, HUWE1, CMPK1, CEP55, ABCF1, SBNO1, HAUS5, ALG2, IGF1R, ACTR2, BDP1, NUDT4, KRTAP5-8, HAUS6, COPS8, NR3C2, DDX10, TRIAP1, RPL4, SRP9, MPPE1, PRR13, YY1, RBM42, RTF1,
LCE1F, ZC3H18, MED1, NHP2, GEMIN7, SRPRA, HSPA8, ABT1, STIL, RPS24, PTTG1, OGDH, CTNNBL1, PNPT1, ZNF69, NUP153, FBL, MED24, USP36, EMC7, BAK1, INTS1, PREB, RPL36A, S100G,
SDHC, RPL28, TCEAL7, PISD, NOL9, UBE2H, KRTAP9-4, TBL3, RAD17, LCE1A, DSCR4, INTS15, SYVN1, CTNNB1, NUP85, GPN3, FCF1, IMPDH2, IPO13, ATP6AP2, CACTIN, NCAPH, MIX23, NOPCHAP1, SMARCA5,
RNMT, POLR1D, TMA7, H2AC17, EIF5B, TAF1A, VPS37A, SLC9B1, CENPI, NGDN, MED26, DEFB106B, AP2M1, NSMCE4A, PRPF3, MCM4, POP4, DDX23, ZNF730, CCDC59, KIF14, RNPS1, RAF1, ISG20L2, NUP50,
BMS1, ZNF285, SFSWAP, CPSF6, RPAP3, PNISR, LUC7L2, TERF1, PCYT1A, HMGN5, MED17, RAB14, ARMC7, ATP6V1F, ZCRB1, ISY1, PNO1, RPS25, PIK3C3, KRTAP21-1, DDX46, YJU2B, ENY2, NUDC, EBNA1BP2,
EXOSC8, ZFP14, CIT, UBE2N, CCNA2, EIF6, SETD1A, UTP4, DNM2, POLE, RPL22, TMEM183A, SMS, RARS1, ESS2, NT5C3A, UBA2, UGT2B15, GYPE, USP7, DNAJC17, RBM19, PGGT1B, NOP53, SAE1,
NUP58, LIMS3, HSPA5, SLC39A7, TIMM13, PPP1R2, DDX6, CENPT, EGFR, C1orf54, H3-4, KLF3, SVBP, POTEJ, MASTL, TIPIN, SPDYE1, HIRA, WDR7, WDR5, CENPN, ESF1, RBM22, TWF1, YWHAE,
SYF2, ERCC2, LYRM4, ATP6V0B, RBM48, ETFRF1, PCDHA8, KRTAP5-1, DAP, KRTAP9-6, OLA1, NLE1, ARHGAP11A, XRN2, GOLGA6A, TUBGCP5, GNAQ, NDUFB9, BUB1, ARHGEF5, FNBP4, PHF20, SMARCB1, MTOR, SPRR2G,
FKBP1A, HSPE1, PRAMEF5, ZNF486, PPP4R2, LCE2C, NOL12, OTUD4, TFEC, FAM204A, TRA2B, UBE2C, GPATCH1, HIKESHI, MEN1, RBSN, GGTLC1, POP1, UBE3A, ATP6AP1, BOP1, VPS52, TMA16, PSMG3, TM2D3,
PPP1CA, USP37, TBCC, PTP4A1, GEMIN4, TOMM40, BANP, COX7C, CDC42, NOM1, SAMM50, SRP14, SKA2, ZNF479, PLA2G10, IPO11, CD86, RBBP4, AP2S1, POLR1H, PICALM, MED7, RFPL2, BNIP1, FARSB,
TIMM44, ADSS2, GTF3C1, GTF2A1, CIAO2B, NAPG, WDR36, CNOT7, PGAM1, QRSL1, HEATR3, HEPN1, SRSF6, RMP24, UGDH, TAF7, ATF4, UFC1, SPRR1B, TADA3, MYBBP1A, PLGLB2, DNAJA3, POLR3D, FDX2,
TTF1, H2BC13, RPP14, ZNF141, ISCA1, DCTN5, UBE2L3, ZNF559, SNRNP48, POTEG, AURKA, NIPSNAP2, ARHGEF35, GABPB1, DUXA, TUBA1B, YTHDC1, JUNB, CWC25, NCAPG2, IARS2, CKS2, STXBP3, STT3A, ASCC3,
ARHGEF38, ZNF91, XPO1, SUCLA2, EXOC3, NAA10, WAC, PRP4K, OTOP1, AKR1B15, MRPS14, ATP5F1A, EXOSC5, GTF3C3, TRIM61, SUGP1, NSRP1, UQCRFS1, CDCA5, ZNF736, OPA1, DHX36, CWF19L2, ARPP19, TBCA,
BTAF1, TVP23C-CDRT4, TBCD, TOMM22, PPIL1, UBE2S, DEFB118, COX17, RBMX2, NUMA1, PSMG4, CTPS1, ALG10B, MAGEA9B, KRABD4, RCC1, TRAIP, TOMM20, MIS18BP1, ILF2, PNMA6A, WBP4, BLM, FCER1A, SPIC,
WDR25, IFNL2, ORC5, CSNK2B, MED23, COX6C, NUP93, TAF10, TSEN2, WDR75, BORA, TAF8, SNAP23, NRDE2, SPRTN, ANAPC11, NUP107, H2BC5, SNAPC5, LARP1B, CHD4, MRPS33, ZNF335, DNAJC3, TAAR1,
SFTA2, BMPR1A, ZNF85, COXFA4, PPP1R15B, NOC2L, EGR2, TUBG2, KANSL1, TELO2, HAUS8, PPP6C, EIF5AL1, FGFR1OP2, MED19, KRTAP4-11, LDHA, IMP4, PDCL2, WBP1, IPMK, PTP4A2, ALYREF, LCE2D, TOX4,
TTI2, IGLON5, KRTAP5-3, PPAN-P2RY11, TIPRL, VPS41, DNAJA1, PAXBP1, DR1, ELAC2, ZNHIT3, BRD8, SLC25A26, CASTOR3P, UBA5, LIMS4, AMY1B, ZBTB17, MCM10, ZPR1, ARPC2, GTF2H4, MED8, HARS1, XRCC4,
GUK1, TMED2, IDI1, TADA2B, MAGOH, SSX5, VTI1B

Screen: Cell-essential genes in SW837
Genes with a Scaled Bayesian Factor (BF) greater than 0 were identified as fitness genes (hits) for this cell line in this CRISPR screen. The modified BAGEL analysis computed gene-level BFs by the sgRNAs by averaging them instead of summing them. A 5% FDR threshold was used.
Cells: SW837 (Colonic Cancer Cell Line)
Setup: Timecourse, 14 Days
Phenotype: cell proliferation
